CYB5B
Homo sapiens, CM4AI KOLF21J CRISPRi Gene Perturbation Atlas, Harmonizome

Up-regulated genes (242):
KRTAP13-4 SLC6A19 NPIPA8 RERGL TPTE2 ITIH2 CIB4 SPNS3 CCL5 PSKH2 MS4A4E GIMAP4 SLC28A2 DAND5 CLEC7A CAPS APOBEC3H SVOP TTC29 EVC AFF4 PCDHGA11 HMGCS1 KCNJ1 LCORL
HJV NMUR2 MRM1 IZUMO4 PLEKHA1 SLFN11 HAO2 H3-7 FAM81B TIMM13 ASMT MAX ELANE KMO FAM163A DND1 RNF181 GPR162 OR7D2 BCLAF3 VTCN1 SELENOS L3MBTL1 CIST1 SEPTIN6
COL5A2 H1-6 SH2D6 FBXO30 H4C15 ZRANB3 ESRRA CXCR6 OR56A3 C11orf16 CFAP126 C3orf22 FMNL1 GALR3 GZMM PCDHGA3 AMN TMEM250 TMPRSS13 TLE5 ZNF83 HCRTR2 H2BC12 ITGB2 SLC5A9
HDAC4 DNAJB13 BRINP3 PPP1R3D LGALS7B ANGPTL7 SYNE2 STX11 LCNL1 MYO1F OR2A1 BCL2L11 SLC32A1 OR2B6 RSPO3 SRL NPTXR C1orf53 GDA EPHA5 OR56A4 NGEF ZNF132 RBM14 DNAJC5G
LRRC52 FOXJ1 SCAMP2 GTPBP6 PRKCQ BAG5 CXCL16 ZMYM5 SLC46A3 C8orf48 RSPO1 NRSN1 NCEH1 MS4A13 HTATSF1 LGR5 ARHGAP36 EGR3 DNAI7 TNRC6A R3HDML CXCL13 NUDT4 IER3 NXPE2
MYL10 LHFPL7 PKD2L1 CCNI2 SQSTM1 MPL TBKBP1 RENBP SLC6A20 NUTM2A CYP2A13 MUC15 CYP2F1 FDFT1 PNMA8C FOXP3 SIPA1 SKIC8 ANKFN1 BEAN1 CRYGN GFY LHFPL1 PLK5 ADGRE2
CRYBA4 GAB1 FGF17 TNFRSF1B SEC22C CRCP FETUB PRRG2 ISM2 PNLIPRP1 HSFX3 DOCK5 GP1BB NR4A2 MAJIN CMTM2 PTP4A3 KCNH3 TAS2R19 SIAH3 PRDM16 IL9R DNAJA1 SYMPK SIGLEC15
NR1D1 ZNF446 NIPAL4 PRRX1 UMOD CCK DHRS9 GIPR SLC16A8 WNK2 TBXT FASN DNAAF1 GOLGA6B TM7SF2 C1orf105 PLPP4 ACR DLK1 CRHR1 GABRQ ZNF346 TRIM15 PLGLB1 CARD18
BIN2 UBE2M GNAI3 EVA1C CD177 C15orf61 SLC39A5 CD70 SMIM47 OPRK1 TRPM2 ZAN TLE6 QRSL1 SHISA7 PRRT1 SLC9C2 DNAI1 LMF1 MIEN1 CCDC9B XRCC6 RASSF2 SLITRK3 THPO
QTRT2 DUSP13B LGALS12 PAG1 EPHA2 CNGB1 VMO1 MANSC4 SLC22A14 LIME1 CYBB ZNF492 CCDC184 SERPINI2 AVPR1B ADH1B HNRNPC
